Organism: Homo sapiens
Source: Enrichr library LINCS L1000 Chem Pert
Set type: genes differentially expressed after treatment with a drug or compound
Resource: https://clue.io/

Up-regulated or higher (57):
AASS, ACP1, ACSL5, ADH5, AGO2, ALDH18A1, AMT, AMZ2, ANP32A, ATP11B, BBLN, BCL10, BIRC2, C5, CACYBP, CCDC144A, CCL25, CDHR1, CHST5, DICER1, DMWD, DTL, ELAVL1, ENSA, EPOR,
ERLIN1, FLJ42627, FOXRED2, FRS3, GHR, GRID2, GRN, GTF2H3, GUF1, GYS1, HOMER2, HSD17B11, IPPK, KHDRBS3, MELK, MNAT1, MVB12B, PAX4, PKP3, PLCE1, PLS1, PPCDC, PPFIBP2, PPP1R14B, PTK2B,
RAP1GAP, SEC63, SLC27A3, SMNDC1, SRC, UBQLN2, XK

Down-regulated or lower (15):
- ALOX5AP (arachidonate 5-lipoxygenase activating protein)
- ANAPC5 (anaphase promoting complex subunit 5)
- AP1M2 (adaptor related protein complex 1 subunit mu 2)
- APPBP2 (amyloid beta precursor protein binding protein 2)
- ATP6V0A2 (ATPase H+ transporting V0 subunit a2)
- CASP3 (caspase 3)
- CDC14B (cell division cycle 14B)
- DIPK2B (divergent protein kinase domain 2B)
- ENPP1 (ectonucleotide pyrophosphatase/phosphodiesterase 1)
- GAS2 (growth arrest specific 2)
- HLA-DRA (major histocompatibility complex, class II, DR alpha)
- IFT74 (intraflagellar transport 74)
- LINC01565 (long independently transcribed non-coding RNA 1565)
- PRUNE1 (prune exopolyphosphatase 1)
- TMEM230 (transmembrane protein 230)

Set: CPC018 A375 6H-palda-10.0
